Organism: Homo sapiens
Source: Harmonizome dataset CMAP Signatures of Differentially Expressed Genes for Small Molecules
Set type: small molecule perturbation
Association: gene-small molecule associations by differential expression of gene following small molecule perturbation
Measurement: gene expression by microarray

Increased expression (99):
- ACAA2 (acetyl-CoA acyltransferase 2)
- ADH7 (alcohol dehydrogenase 7 (class IV), mu or sigma polypeptide)
- AGAP2 (ArfGAP with GTPase domain, ankyrin repeat and PH domain 2)
- AKAP6 (A-kinase anchoring protein 6)
- ANTXR1 (ANTXR cell adhesion molecule 1)
- BBC3 (BCL2 binding component 3)
- BLZF1 (basic leucine zipper nuclear factor 1)
- CD244 (CD244 molecule)
- CEMP1 (cementum protein 1)
- CES3 (carboxylesterase 3)
- CIITA (class II major histocompatibility complex transactivator)
- CLCN7 (Cl-/H+ antiporter 7)
- CNTN1 (contactin 1)
- CRYBG2 (crystallin beta-gamma domain containing 2)
- CTNND2 (catenin delta 2)
- CYTH3 (cytohesin 3)
- DIAPH2 (diaphanous related formin 2)
- DIO2 (iodothyronine deiodinase 2)
- DLX2 (distal-less homeobox 2)
- DMBT1 (deleted in malignant brain tumors 1)
- DNAJB12 (DnaJ heat shock protein family (Hsp40) member B12)
- EGR1 (early growth response 1)
- ERG (ETS transcription factor ERG)
- ESRRG (estrogen related receptor gamma)
- FBXO40 (F-box protein 40)
- FGF16 (fibroblast growth factor 16)
- FGF18 (fibroblast growth factor 18)
- FGL2 (fibrinogen like 2)
- FRMD4A (FERM domain containing 4A)
- FUT6 (fucosyltransferase 6)
- GAS7 (growth arrest specific 7)
- GNA15 (G protein subunit alpha 15)
- GNAT1 (G protein subunit alpha transducin 1)
- GPATCH4 (G-patch domain containing 4 (gene/pseudogene))
- GRM7 (glutamate metabotropic receptor 7)
- GYG2 (glycogenin 2)
- HPR (haptoglobin-related protein)
- HTR4 (5-hydroxytryptamine receptor 4)
- ICOSLG (inducible T cell costimulator ligand)
- IL6 (interleukin 6)
- INO80B (INO80 complex subunit B)
- INSR (insulin receptor)
- KCNAB3 (potassium voltage-gated channel subfamily A regulatory beta subunit 3)
- KCND3 (potassium voltage-gated channel subfamily D member 3)
- KCNF1 (potassium voltage-gated channel modifier subfamily F member 1)
- KCNH6 (potassium voltage-gated channel subfamily H member 6)
- LILRB3 (leukocyte immunoglobulin like receptor B3)
- LRCH1 (leucine rich repeats and calponin homology domain containing 1)
- MKRN3 (makorin ring finger protein 3)
- MMP10 (matrix metallopeptidase 10)
- MMP16 (matrix metallopeptidase 16)
- MS4A6A (membrane spanning 4-domains A6A)
- MYH13 (myosin heavy chain 13)
- MYH2 (myosin heavy chain 2)
- NEB (nebulin)
- NEUROG2 (neurogenin 2)
- NFATC3 (nuclear factor of activated T cells 3)
- NOVA2 (NOVA alternative splicing regulator 2)
- NPC1 (NPC intracellular cholesterol transporter 1)
- NPIPB3 (nuclear pore complex interacting protein family member B3)
- NPY2R (neuropeptide Y receptor Y2)
- NTNG1 (netrin G1)
- ONECUT2 (one cut homeobox 2)
- OR7A17 (olfactory receptor family 7 subfamily A member 17)
- PHC3 (polyhomeotic homolog 3)
- PLCH1 (phospholipase C eta 1)
- PLK4 (polo like kinase 4)
- POM121L2 (POM121 transmembrane nucleoporin like 2)
- PPARD (peroxisome proliferator activated receptor delta)
- PRDM2 (PR/SET domain 2)
- PRSS8 (serine protease 8)
- PTPRJ (protein tyrosine phosphatase receptor type J)
- PVT1 (Pvt1 oncogene)
- RASSF4 (Ras association domain family member 4)
- RBM26 (RNA binding motif protein 26)
- RBMS2 (RNA binding motif single stranded interacting protein 2)
- RHBG (Rh family B glycoprotein)
- RMND5A (required for meiotic nuclear division 5 homolog A)
- SBSPON (somatomedin B and thrombospondin type 1 domain containing)
- SDHB (succinate dehydrogenase complex iron sulfur subunit B)
- SFTPB (surfactant protein B)
- SIGLEC8 (sialic acid binding Ig like lectin 8)
- SLC16A5 (solute carrier family 16 member 5)
- SLC6A16 (solute carrier family 6 member 16)
- SLCO5A1 (solute carrier organic anion transporter family member 5A1)
- SMAD5-AS1 (SMAD5 antisense RNA 1)
- SPARC (secreted protein acidic and cysteine rich)
- SPTBN1 (spectrin beta, non-erythrocytic 1)
- TGM4 (transglutaminase 4)
- TIMELESS (timeless circadian regulator)
- TLX2 (T cell leukemia homeobox 2)
- TSC2 (TSC complex subunit 2)
- VAX2 (ventral anterior homeobox 2)
- WDR55 (WD repeat domain 55)
- WIPI2 (WD repeat domain, phosphoinositide interacting 2)
- YWHAH-AS1 (YWHAH antisense RNA 1)
- ZC3H13 (zinc finger CCCH-type containing 13)
- ZNF362 (zinc finger protein 362)
- ZNF500 (zinc finger protein 500)

Decreased expression (100):
- CDKN2AIP (CDKN2A interacting protein)
- PLD2 (phospholipase D2)
- TASL (TLR adaptor interacting with endolysosomal SLC15A4)
- MTSS2 (MTSS I-BAR domain containing 2)
- MMP2 (matrix metallopeptidase 2)
- MRPL52 (mitochondrial ribosomal protein L52)
- HTR1D (5-hydroxytryptamine receptor 1D)
- CCDC186 (coiled-coil domain containing 186)
- TUBA3C (tubulin alpha 3c)
- AKAP5 (A-kinase anchoring protein 5)
- CCZ1 (CCZ1 vacuolar protein trafficking and biogenesis associated)
- SLC34A2 (solute carrier family 34 member 2)
- SCGB2A1 (secretoglobin family 2A member 1)
- ARPIN (actin related protein 2/3 complex inhibitor)
- PCDHA5 (protocadherin alpha 5)
- CDADC1 (cytidine and dCMP deaminase domain containing 1)
- IPO8 (importin 8)
- GPR85 (G protein-coupled receptor 85)
- ZNF549 (zinc finger protein 549)
- CNGB3 (cyclic nucleotide gated channel subunit beta 3)
- ARMCX4 (armadillo repeat containing X-linked 4)
- PDE12 (phosphodiesterase 12)
- PCOTH (prostate and testis expressed opposite C1QTNF9B and MIPEP)
- LRP2 (LDL receptor related protein 2)
- PSORS1C1 (psoriasis susceptibility 1 candidate 1)
- ARHGAP24 (Rho GTPase activating protein 24)
- SETD1A (SET domain containing 1A, histone lysine methyltransferase)
- MANBA (mannosidase beta)
- ACSL5 (acyl-CoA synthetase long chain family member 5)
- RPL10L (ribosomal protein L10 like)
- NPPB (natriuretic peptide B)
- LNPEP (leucyl and cystinyl aminopeptidase)
- GRM4 (glutamate metabotropic receptor 4)
- HSD17B8 (hydroxysteroid 17-beta dehydrogenase 8)
- LENEP (lens epithelial protein)
- PHLDA3 (pleckstrin homology like domain family A member 3)
- PTPN7 (protein tyrosine phosphatase non-receptor type 7)
- GAN (gigaxonin)
- PDE6B (phosphodiesterase 6B)
- MYLIP (myosin regulatory light chain interacting protein)
- ANKRD7 (ankyrin repeat domain 7)
- STEAP4 (STEAP4 metalloreductase)
- TMEM53 (transmembrane protein 53)
- H3C1 (H3 clustered histone 1)
- SCN1B (sodium voltage-gated channel beta subunit 1)
- MTCP1 (mature T cell proliferation 1)
- IRAK4 (interleukin 1 receptor associated kinase 4)
- KRT15 (keratin 15)
- PTPRH (protein tyrosine phosphatase receptor type H)
- KLF1 (KLF transcription factor 1)
- IL18R1 (interleukin 18 receptor 1)
- C3AR1 (complement C3a receptor 1)
- RSPH14 (radial spoke head 14 homolog)
- PRR4 (proline rich 4)
- COG4 (component of oligomeric golgi complex 4)
- TAB1 (TGF-beta activated kinase 1 (MAP3K7) binding protein 1)
- PLBD1 (phospholipase B domain containing 1)
- ACAD10 (acyl-CoA dehydrogenase family member 10)
- TMEM115 (transmembrane protein 115)
- ZNF222 (zinc finger protein 222)
- IL36RN (interleukin 36 receptor antagonist)
- CAMKMT (calmodulin-lysine N-methyltransferase)
- ABCA3 (ATP binding cassette subfamily A member 3)
- ARHGEF38 (Rho guanine nucleotide exchange factor 38)
- KCNS1 (potassium voltage-gated channel modifier subfamily S member 1)
- S1PR1 (sphingosine-1-phosphate receptor 1)
- ZXDB (zinc finger X-linked duplicated B)
- DRC9 (dynein regulatory complex subunit 9)
- NT5M (5',3'-nucleotidase, mitochondrial)
- ZMAT4 (zinc finger matrin-type 4)
- BEND5 (BEN domain containing 5)
- CHRNA9 (cholinergic receptor nicotinic alpha 9 subunit)
- FBXW7 (F-box and WD repeat domain containing 7)
- WDR62 (WD repeat domain 62)
- RFPL1S (RFPL1 antisense RNA 1)
- KLF3 (KLF transcription factor 3)
- FKBP5 (FKBP prolyl isomerase 5)
- CLUHP3 (CLUH pseudogene 3)
- TENM4 (teneurin transmembrane protein 4)
- OLFML3 (olfactomedin like 3)
- CNN1 (calponin 1)
- H3C3 (H3 clustered histone 3)
- AMH (anti-Mullerian hormone)
- LRRC2 (leucine rich repeat containing 2)
- KANSL1L (KAT8 regulatory NSL complex subunit 1 like)
- DMTN (dematin actin binding protein)
- ZNF254 (zinc finger protein 254)
- LOXL3 (lysyl oxidase like 3)
- SSTR4 (somatostatin receptor 4)
- LILRA4 (leukocyte immunoglobulin like receptor A4)
- LRP4 (LDL receptor related protein 4)
- ADAM2 (ADAM metallopeptidase domain 2)
- PAIP2B (poly(A) binding protein interacting protein 2B)
- CLCN6 (Cl-/H+ antiporter 6)
- KCNS3 (potassium voltage-gated channel modifier subfamily S member 3)
- AURKC (aurora kinase C)
- FBXO31 (F-box protein 31)
- ZSCAN2 (zinc finger and SCAN domain containing 2)
- KANSL3 (KAT8 regulatory NSL complex subunit 3)
- NGF (nerve growth factor)

Gene set: solanine-4087
